# CRCGN013_HEPG2_24H:N24

Organism: Homo sapiens
Source: Harmonizome dataset Carcinogenome Chemical Perturbation Carcinogenicity Signatures
Set type: small molecule perturbation
Association: gene-small molecule perturbation associations by differential expression of gene following small molecule perturbation
Measurement: gene expression by L1000 assay

acetonitrile 1.26 um perturbation at 24 h in HEPG2 (Carcinogenome)

Increased expression (21):
CARMIL1 NOTCH1 P4HTM GPER1 C2CD2 CXCL2 PLSCR3 HLA-DMA LCN2 HERC6 ABCC5 ADRB2 EVL KCNK1 MAPKAPK5 SLC35A3 TIAM1 DYRK3 RAB31 MELK DDX42

Decreased expression (20):
IARS2, ST6GALNAC2, CCNB2, MRPS2, CCNB1, C2CD5, OXA1L, CD320, SLC7A5, LDHD, ABCF1, CASP7, NISCH, GNAS, CRK, TNIP1, PKIG, RALA, DDIT4, HMGCS1
